Organism: Homo sapiens
Source: Enrichr library L1000 Kinase and GPCR Perturbations
Set type: genes differentially expressed after knockdown, knockout, mutation or overexpression of the named gene
Resource: https://clue.io/

Up-regulated or higher (300):
SIGLEC8, AVPR1A, PHGDH, UNKL, KRTAP9-9, H1-6, DNAJC28, MED25, TRIM68, PCDHGA9, PRG4, TNFAIP6, VPS13D, ZBTB7A, MTRF1L, MCC, CLDN15, CACTIN, ZFP69B, PHF8, PCDH11Y, SAP30L-AS1, CITED1, MTMR14, LHB,
PPME1, VPS26C, EXPH5, NECTIN2, ACKR5, TTC39A, FASLG, ZNF778, NPFFR1, LYPLA2, ZNF711, LOC729164, TMEM127, NMNAT2, MAPRE3, ZNF3, SEC14L5, KIR3DL1, SPAG6, ZSCAN9, PRKCE, PPP4R4, MYO7A, GNA15, IGLV6-57,
ESS2, ATP2B2, ABL2, PEX5, FBXO38, MAD1L1, TTLL3, CACNA1D, PLAGL2, F2RL3, ZNF667, PIK3IP1, LRRC49, SCGB1A1, RXRB, PRR3, CNTNAP3B, KIR2DL2, REV3L, BMP6, APOBEC1, DDI2, REPS1, SFTPB, NFIL3,
ASH1L, PPP1R11, SMO, ZNF202, KIR3DL3, ALMS1, TEX41, IFIH1, CHD2, ARID5B, CNKSR2, MEP1B, SSTR4, ZNF573, ADCY10, IGKV1-5, ICAM5, FBXO11, NR4A1, STX1A, HLA-DQB2, LILRB5, PRSS8, DPYSL4, SLC68A1,
POLRMT, UBXN1, GP6, LINC01711, ZNF407, RNF167, CA1, CNOT4, THOC6, ZNF550, LINC02249, LCN1, PIN4, PLEK, ZNF350, CHST10, TNFSF12, NR3C1, TBC1D17, HSPA1L, CFAP70, NPHP1, OR7E24, C22orf31, CYP2B7P,
EPS8L1, ZNF446, ULK4, CD1A, LGALS8, CASP10, PPFIA3, HSD17B7, KIR2DL1, PSG1, CD58, LIN37, DHDDS, BARX1, R3HDM1, GRB10, GON4L, WDR25, PPP1R3A, DDIT4, GTPBP1, KLHL21, DOCK5, GADD45B, ASMTL-AS1,
ZNF224, RIMS2, APC, VAC14, SIAH1, EEF2, ATXN3L, UCP3, ADAMTS13, C1QTNF3, OR11A1, CCDC92, ZNF408, SMG6, MAP3K12, CNOT8, FOXL2, HAAO, SNRPN, STUM, RGS12, IL17RC, NPPA, CXCR6, SEMA4F,
KRIT1, PFKL, NKX2-5, TCP11L1, ZNF354A, PPBPP2, LCT, KANK3, TMEM143, YPEL1, MED12, WDR33, CCDC30, SH2B1, RPS15, DAPK2, LOC202181, CSTA, ZCCHC4, SPATA31C2, XCR1, LDHAL6B, SEC14L2, RORB, MAPK11,
BTG2, KEAP1, STAB2, RTL8A, SCAF4, OSER1, AOC4P, SPTLC3, HBBP1, RPL7, ZNF430, HS2ST1, ANKLE2, ZNHIT2, HOXA5, ZNF280B, NCOA2, DYRK1A, ANKRD12, ELAC1, WBP4, CDK19, CLCN5, MEF2A, RAB4A,
DHX8, NUDT7, SDK2, TMEM74B, POLR1F, DEPP1, CNNM1, CCN3, KCNJ14, ETV6, FBXW11, USH2A, MYRIP, PRRG2, SETD6, FFAR3, SPIN2A, KCNK13, HSF2BP, LARS1, KIR2DL3, KLHL11, ID2B, DLGAP1, CD151,
UNC50, NKAIN1, MFGE8, CLN8, DENND3, ADGRB2, PRKACG, H2AJ, DKKL1, SMG7, NENF, KCNA2, FRMD4B, MIA2, FUT2, AOC2, B3GALT2, TCF4, CALCOCO1, POU6F1, TNNI3, ZNF175, LTN1, ASPHD1, GRIK5,
HESX1, GAD2, ARHGEF38, C3orf18, PRIM2, PTPN14, MASP2, CLDN11, ZNF124, ZNF701, SEMA7A, CDK5R2, LOC647070, PRPF6, RANBP2, TULP4, CHRNB2, HHAT, IL5RA, OSGIN1, ALX4, TAF6L, PHLPP1, FSD1, LINC03124

Down-regulated or lower (300):
FZR1, KL, MCF2, UPF3A, SSTR1, MLXIPL, PDE10A, SLC26A10P, PAAF1, KIF2A, CDC45, STAP2, SLC2A1, CD33, LLPH, ATP5IF1, ASF1B, KLHL1, CLDN9, CISD1, ZNF234, CASQ2, LOC399904, MRPS14, COPA,
OARD1, DHX15, PPIL2, KXD1, RPL39, PLS1, CFAP43, ATP5MG, EEF1A1, IL2, MAD2L1, FAM174B, RSU1, RGS14, PPIAL4A, MORF4L1, NRDE2, NOL10, LMX1B, HMGCS1, ARL1, TBC1D19, PHF2, NMRK2, POLR3F,
ARMC7, CHRNA10, GLIPR1, TBC1D9, EEF1G, TLCD3A, P2RY6, RPL23A, NDUFV2, RAMP2, VDAC3, SPTLC1, KIF20A, OCEL1, NUDT6, USP7, NEMF, WASHC3, GSK3A, HMG20B, MELTF, H2AC11, AMELY, CD6, NELFB,
KIF1C, ZKSCAN1, FAM66D, RSL24D1, TSSC4, DNAAF11, TRAF2, LUC7L3, CFAP410, WWC3, SLC38A12, EIF2B2, TIMELESS, FTSJ1, DDX50, NME3, RNF32, HACL2, TP53AIP1, ASCC3, CSNK1G2, GFER, ANTKMT, FAT1, OR2H2,
E2F1, CAPN10, CDR1, TP63, MRPL33, DNPEP, DYNC1I2, PPP2R3C, CDY1, SLC29A2, HDAC3, ASMT, MYDGF, PVT1, C5AR2, SCLY, ZNF507, TCP10L3, PREB, LINC00472, PHOX2B, HJURP, SGCA, NBEA, UBR4,
AZGP1P1, DSCC1, PIWIL1, CENPE, NR2C1, TMEM223, PITPNA, DGKE, HPF1, PPP2R5C, ADISSP, OSBP2, MPZL1, GDNF, PP14571, EDDM3A, DSPP, GP2, SRP72, IRGC, PSME2, BIRC5, CCNB1, PFKFB4, ACACA,
INVS, RPS18, APOBEC3A, EXOSC1, FUT7, PRM1, HOXD12, PPIA, PIN1, FGF6, FDXR, NPAS1, C1QBP, ANAPC13, CARS2, IL20RA, FANCA, SPRR1B, MGAT2, RAPSN, HOXA3, PSMD5, NOL11, GLI1, ATP5F1C,
GSTM2, DDX54, CDH22, HS3ST3B1, NOC2L, NEK2, H2AC4, CEP104, TEX28, SPTB, RPL3L, DERA, TMEM14B, MYH6, SLC35A1, SEMA4G, PIGC, SOX14, PDX1, PAICS, ADCK2, TFPI2, LONP1, HCRTR1, SLC5A1,
CKS2, USP2, STK11, CPN1, VSTM4, SPAG5, ARFRP1, ATP1B1, TTC1, NYX, FANCI, ZC2HC1C, GSTT4, METTL5, GPD2, TSR3, DTYMK, HAGH, GPATCH4, PSME1, POLB, PPP2R5A, GFI1B, NUDT1, RANBP1,
KIF20B, PURG, PIGV, FASTK, CRCP, COL4A3, EXOSC2, PELP1, MATN2, APEX1, PYCARD, ATG2B, SOX30, RPS12, NAGLU, TPGS2, RPS29, CLIP4, IMPG2, DNM1, KRT3, TYMS, MECP2, DUSP22, PTPRM,
PDCD6IP, IL36G, GINS3, TBX4, TMEM161A, RPL13A, DARS2, GUSB, PDHB, ABHD5, CCT4, MAGEB3, MTNR1B, RPL32, IL36RN, H2AC13, CNGB3, CERK, C10orf95, MYF6, TIMM9, PFDN4, ZNF174, COX5B, SLC35E2A,
TRGV5, EEF1E1, PHF7, RHBDD3, PRRC2B, ESPL1, THOP1, H2BC11, B9D2, PAQR4, CATSPERZ, ASB1, ANP32CP, GYS1, MRPL46, TRIM3, POU3F3, MLST8, SC5D, PDCD5, PCDHB12, DUS4L, PRIM1, NUP188, PTGES2

Gene list: CDK11B knockdown 96h PC3
